Set: K562 BARASERTIB 100NM 24H
Species: Homo sapiens
Database: Enrichr library Sciplex Drug Perturbation Signatures 2025
Set type: genes differentially expressed after treatment with a drug or compound
Resource: https://jaspar.elixir.no/

Up-regulated or higher (499):
ABL1, ACACA, ACTR3B, ACTR3C, ACVR1, ADAM10, ADAMTS3, ADGRE2, ADGRV1, AFG2A, AGAP1, AGAP3, AGPAT5, AHI1, AIG1, AK1, AK8, AMBRA1, ANAPC1, ANKRD17, AP2B1, AP3M1, AQR, ARFGAP2, ARFGEF1,
ARHGAP24, ARHGAP6, ARHGEF12, ARID1A, ARID1B, ARIH1, ARL15, ARMH3, ASCC3, ASH1L, ATG5, ATL2, ATP11A, ATP11B, ATP13A1, ATP1B3, ATP2C1, ATP6V0E1, ATP6V1D, ATP7B, ATXN7, ATXN7L1, BABAM2, BAHD1, BCR,
BICRAL, BIRC6, BLVRB, BRAF, BRF1, BRIP1, BRWD1, BRWD3, BTBD9, BZW2, C2CD2, CA8, CAB39, CALN1, CAMKMT, CAPN15, CARNMT1, CASS4, CBFB, CCAR1, CCDC138, CCDC7, CD2AP, CDC14A, CDK5RAP1,
CDK6, CDKAL1, CDYL, CELF1, CENPP, CEP170, CEP192, CEP250, CHCHD3, CHD9, CHST11, CLIP2, CLNS1A, CLOCK, CMSS1, CMTM4, CNKSR3, COA1, COG5, COLGALT1, COMMD10, COTL1, CPED1, CPPED1, CSTF3,
CTSC, CUL4A, CUX1, CYRIB, DCAF6, DENND1B, DESI2, DGKH, DIS3L2, DLG5, DMD, DMXL1, DNAH8, DNAJC6, DOCK2, DTL, DYM, DYNC2I1, E2F3, EDARADD, EHBP1, EHMT1, EIF2AK4, EIF3K, EIF4B,
EIF4E, EIF4ENIF1, ELOVL6, ELP4, EPC2, EPS15, ERC1, ERCC6L2, ESRRB, EXOC4, EXOC6, FAF1, FAM120A, FAM13A, FAM222B, FAM78A, FANCC, FARS2, FBL, FBXO11, FBXW7, FERMT3, FGF13, FHIT, FKBP5,
FNDC3A, FOSL1, FOXP1, FRMD3, GABRG3, GALNT15, GATAD2B, GMDS, GNAQ, GNB1, GNL2, GOLPH3, GPHN, GRAP2, GRB10, GSE1, GTSF1, HACD3, HADHB, HBA1, HDAC8, HECTD1, HEPH, HERC4, HIBADH,
HIP1, HIVEP1, HMBOX1, HNRNPC, HNRNPLL, HS2ST1, HSDL2, IGF2BP1, IGF2BP2, IGF2BP3, IKZF1, IMMP2L, INO80, INTS10, INTS7, INVS, IPO7, IREB2, JADE3, JMJD1C, KANSL1, KARS1, KAZN, KCMF1, KCNC3,
KCNQ5, KDM6A, KIAA0232, KIAA1958, KIF13B, KLHL18, KNTC1, KPNA6, LARP1B, LARS2, LATS1, LCLAT1, LCORL, LDAH, LIMD1, LIN28B, LMO2, LRBA, LRCH1, LRIG2, LYPLA1, LYRM4, MACROD1, MAML2, MAN1A1,
MAP3K5, MAP4, MAP4K3, MARK3, MARK4, MBNL1, MBOAT2, MDN1, MED12, MED14, MED23, MED27, MED4, MEF2C, METAP1D, MGA, MICU1, MICU2, MINK1, MKNK1, MLLT10, MMP12, MMS22L, MOB3B, MORC3,
MSI2, MTFR1, MTHFD1, MTHFD1L, MYH9, MYO16, MYO1D, MYO3B, NAT10, NBAS, NCAM2, NCKAP1, NECTIN2, NFATC2, NFIA, NFX1, NLRP1, NMU, NOCT, NPR2, NR6A1, NSMAF, NSMCE2, NSUN2, NUMB,
NUP88, NUP98, NVL, OIP5, OLA1, OSBPL3, OXCT1, OXR1, PACSIN2, PANK2, PCGF6, PDE3B, PDE8A, PDSS2, PEAK1, PEX14, PHACTR2, PHF21A, PHGDH, PIEZO1, PITPNB, PKP4, PLA2G12A, PLEKHA5, PMM2,
PNO1, PPA1, PPIB, PPIL2, PPM1H, PPP4R1, PPP6R3, PRDM2, PRKAA1, PRKAR1B, PRKCA, PRKCB, PRKCQ, PRKX, PROS1, PRPF40B, PSMA1, PSMA5, PSMD14, PSMD5, PTBP2, PTCD3, PTEN, PTH2R, PTK2,
PTK2B, PTPN12, PTPN7, PTPRA, PUM1, PUS7, QKI, QSER1, R3HDM1, RAB1A, RAB31, RAB40C, RAB8B, RABGAP1L, RAD23B, RAD51B, RAI14, RALA, RALGDS, RAP1A, RAPGEF1, RBFOX2, RBM33, RBM39, RCOR1,
RFX2, RNF111, RNF38, RNF4, RORA, RPN1, RREB1, RSL1D1, RSRC1, RSU1, RTF1, RTTN, SAMD4A, SATB2, SCAMP3, SCFD2, SENP1, SENP6, SERINC1, SERP1, SERPINA2, SFMBT2, SHQ1, SIPA1L1, SKP1,
SLC12A9, SLC25A12, SLC25A16, SLC25A21, SLC35D4, SLC38A2, SLCO2B1, SMAD3, SMARCC1, SMG5, SMIM8, SMYD3, SND1, SNRNP70, SNX13, SNX25, SORBS1, SPAST, SPIDR, SPIRE1, SPPL3, SQSTM1, SRP54, SRPK2, SRSF4,
SSH2, ST3GAL2, ST6GAL1, STAT3, STAT5A, STAT5B, STIM2, STK24, STK39, STON2, STXBP5, SUCLG2, SUGP2, SUPT3H, SUSD1, TAF6L, TAOK3, TBC1D14, TBC1D4, TBCD, TBL1XR1, TCF12, TCOF1, TENM1, TENT4B,
TFB2M, TFPI, TLK1, TMC6, TMEM131, TMEM135, TMEM181, TMEM184C, TMEM267, TMEM44, TNFAIP8, TRA2A, TRAK1, TRAP1, TRAPPC11, TRIM14, TRPM7, TSEN2, TTC21B, TTC27, TTC28, TTL, TULP4, TYW1B, UBAC2,
UBE2D2, UBE2D3, UBE2L3, UBE2R2, UBE3C, UBE3D, UBXN2A, UNC13D, URB2, USP14, USP20, USP34, USP42, VAC14, VGLL4, VKORC1L1, VPS54, VTI1A, WDR33, WDR37, WDR44, WWC2, XIAP, XPO1, XPO5,
XPO6, XPO7, XPR1, XRRA1, XXYLT1, YES1, YY1, ZBTB20, ZC3H3, ZCCHC7, ZEB2, ZFPM2, ZFR, ZFYVE28, ZHX3, ZMYM4, ZNF277, ZNF282, ZNF367, ZNF394, ZNF407, ZNF782, ZSWIM6, ZZZ3

Down-regulated or lower (499):
TPM3, HP1BP3, ACADM, NEBL, ELP3, UBXN4, GTF2F2, CD55, RPS3, UBTF, RSF1, SEL1L3, RPS10, ANKRD12, NFAT5, P4HB, ENO1, UBE2Z, BCL2L1, U2SURP, SZRD1, DNASE1, FNDC3B, BACH2, R3HDM2,
GON4L, AP2M1, CANX, TMEM41B, UBA52, IQGAP1, GYPE, TNPO3, MFSD11, NUP210, USP7, HSP90B1, SLC5A3, ARF1, RPS23, SERPINB9, TNRC6A, MYO1E, HBZ, MIA3, N4BP2, KIDINS220, OGDH, USP9X, TFRC,
PRRC2C, TAOK1, LOC112694756, ATRX, GART, ANXA4, RAP1B, GNPDA1, TBC1D5, CENPE, XRCC4, FADS2, RPS2, LRRC8B, MAP2K5, B4GALT5, ACSL3, NUP160, CBX5, HDGF, NDUFS5, ZNF800, DDX46, ST13, WAPL,
SPTBN1, BST2, ANAPC5, PRR14L, FAM13B, TOP2A, SCARB1, RPS6, SLC7A11, EEF2, PTTG1IP, BCOR, RPL29, RPL30, DIAPH1, PHC3, COPE, HNRNPU, MRPS18B, RPS8, ACTN4, MACF1, PPP2R5A, DDHD1, ESYT2,
RPS19, ALG13, SEC13, CNOT6L, MTDH, DHCR7, PA2G4, PIAS1, TTLL10, KDM4C, TGFB1, TPM4, GATAD2A, VOPP1, KLHL12, KATNIP, YWHAG, NLK, METTL16, ANXA1, SAMSN1, FBXO42, POTEF, EIF2AK3, TRIP12,
ZBTB35, H3-3B, HSPD1, GMPR, TRIM56, VIM, HSPB1, NAP1L1, EPRS1, NUCKS1, XRCC6, ATP2A3, CBFA2T2, PKN2, APTX, TUBB, TP53BP1, MON2, CCNI, RAB28, VPS13C, DLK1, EGLN3, ANKRD28, ADPGK,
GOLGB1, EIF4G3, ATP5MF, HNRNPH1, BAZ1B, ASPH, BCAS3, POLH, BOD1L1, ACTR2, ZNF518A, DSTYK, FLNA, TIMM17A, PCED1B, DIDO1, EIF1, EPB41, GPC5, BRD4, SRP72, RUNX1, GAPDH, IGF2R, RPL28,
MYADM, CCDC137, INCENP, SLC2A3, PDS5A, ARID3A, TYK2, PPP2R5E, HDLBP, ARID4B, USP15, PCDH9, IPO9, APLP2, LUC7L3, PTPN2, BCAT1, SCAF1, CWF19L2, TXNDC12, SLC44A2, SERF2, H4C8, PRKD3, NFE2,
CKAP5, LRRFIP1, MINDY2, HIC2, PICALM, UBE2H, REPS1, KRT8, MACO1, SCAF8, BNIP3L, JARID2, YWHAB, CALR, PLD3, PIF1, RPL15, AP3B1, STXBP1, CRPPA, FKBP15, RHAG, TTBK2, BSG, WARS1,
RFX3, ADARB1, TMBIM6, KRT18, ZKSCAN1, FDPS, PDE4D, CLIC1, TANC2, ADNP, DNAJC2, ANGPT1, GLUL, UBB, PDIA3, BAZ2B, GCLM, CD46, SLC38A1, MCAM, KDM5A, ZNF655, CFAP70, DSCAM, MYO19,
ACSS2, LDHA, NFYC, MRPL13, FTL, QRSL1, RHOBTB3, SLC6A8, USP6NL, ADD3, DIAPH3, RPAP2, ANP32B, HSP90AA1, INSIG1, SCD, KANK2, SRRM2, XPC, KIF1B, IQGAP2, DNAJC9, SLC3A2, BAZ2A, SEC61A1,
SCG3, ZNF318, FAM171A1, KDM4B, CHD8, PKM, CMBL, OSBPL9, RPS16, HSPA9, TYMS, MAN1A2, MARCHF3, TAPBP, RNF138, GBE1, MAPK14, BCL2L13, YME1L1, CCT4, HSPA5, TPX2, SEC31A, DNAJC7, DCTN5,
JUND, HBE1, RPS7, MAP1B, COX5B, ATP2A2, TIMP1, HMGCS1, AHCYL2, SARS2, KDM3B, CYP20A1, HNRNPR, TXNIP, CLTC, OGA, RPL13A, TTC3, KMT2A, GPCPD1, RPL36A, UBA6, SENP5, DDX17, FOXJ3,
KMT2E, LIMS1, ANKS1A, ALDH1A2, USP32, CASP8AP2, KMT2C, KIF2A, UBC, PDZD8, SYNCRIP, PABPC1, TPR, SQLE, SOX6, PARP1, USP33, KTN1, SPG11, MKLN1, RPS5, KDM5B, RNF168, MED13L, PFKFB4,
RPLP0, HIPK3, UBE3A, POLA1, SLC29A2, CR1L, BPTF, PLAGL1, MAU2, APPBP2, CEP350, GAPVD1, FDFT1, ANKRD11, HELZ, MAPK1, EIF3A, H2AC6, CADM2, STIL, BDP1, SLC37A3, ACSM3, MBD4, ATP5F1B,
AMOTL1, SMC4, GPBP1L1, BRD2, SERBP1, YDJC, DNAJC1, MCM7, LDLR, RPS6KC1, RPL32, PRKDC, TNKS2, RTN4, CDC42, GOLGA2, POLE, CARS1, RRM1, DNAJC3, VPS13A, UBE2K, SMC1A, ZDHHC17, PRR11,
PCSK7, ZYX, CALU, GAN, JAK2, ATP2B4, SOS1, SCMH1, BRD10, SMARCA4, CCT6A, KIF18B, FLNB, ARIH2, ZNF431, NSD1, HBG1, RELN, DCTN4, UBR4, PHKB, CCT3, PARD3B, PFN1, LRP6,
RPL8, PRKCSH, H1-10, HSP90AB1, ARHGAP12, WWOX, ACOX1, RPS18, KIF20B, NIBAN1, CHD4, RFWD3, PPP1R9B, DENND4C, LMNA, PPARD, SKAP2, CDK19, MKI67, MIB1, ERI1, COX8A, SFTPA2, SLC25A5, ANKIB1,
FAF2, ZBTB38, TMEM50B, NCOA2, PRKAR2A, N4BP2L2, CWC27, APOLD1, ITSN2, NIPBL, SLC1A5, CENPF, PARN, HBG2, TMSB10, ERBIN, ITGA5, UBL4A, SCAF11, BRCA1, P4HA1, NAP1L4, COMT, KIF14, EPHB6,
DNM2, INTS6, MSH3, GNAS, MUSK, H2AZ2, OCIAD1, GGA2, CLIP1, ESYT1, RIPOR3, SENP7, CNTNAP2, ENSA, VCL, SUZ12, SLC25A1, SIL1, FGGY, MFN2, ARHGAP21, CUL4B, CCDC88A, PPP6R2
